# BRD-U34737730

Organism: Homo sapiens
Source: Harmonizome dataset LINCS L1000 CMAP Chemical Perturbation Consensus Signatures
Set type: small molecule perturbation
Association: gene-small molecule associations by differential expression of gene following small molecule perturbation
Measurement: gene expression by L1000 assay

Increased expression (32):
RRP15, IARS2, RAD51AP1, HAND2-AS1, FAIM2, PGAM1, PHOX2B, PAK1, GPR19, EFCAB11, OCRL, GSTA3, IL17RB, CTAGE9, ZDHHC6, RNF167, DIRAS2, RNF44, HNMT, RNF186, TLR4, WDR45B, DAP, CISH, CHRNB4,
CYP1B1, CD101, PHYHIP, CEP72, FASTKD3, LRPPRC, BCL2L14

Decreased expression (26):
STUB1, CRK, DNAJC1, PRPF4, SCAF11, HP1BP3, ZMAT3, NDNF, RPS4Y1, YME1L1, GAPVD1, PLIN4, HLA-E, CASP10, ZKSCAN1, ID2, ISG20L2, CDK5RAP2, DHTKD1, EIF3I, ABHD6, KCNAB3, CASP2, SS18, RSL1D1,
WAC
